Organism: Homo sapiens
Source: Enrichr library LINCS L1000 Chem Pert
Set type: genes differentially expressed after treatment with a drug or compound
Resource: https://clue.io/

Up-regulated or higher (117):
- BNIP3 (BCL2 interacting protein 3)
- CYLD (CYLD lysine 63 deubiquitinase)
- ASRGL1 (asparaginase and isoaspartyl peptidase 1)
- CCKAR (cholecystokinin A receptor)
- BUB1 (BUB1 mitotic checkpoint serine/threonine kinase)
- DYNC2LI1 (dynein cytoplasmic 2 light intermediate chain 1)
- CD40 (CD40 molecule)
- COQ8A (coenzyme Q8A)
- ACTG1 (actin gamma 1)
- MVB12B (multivesicular body subunit 12B)
- PLCE1 (phospholipase C epsilon 1)
- CRBN (cereblon)
- CA4 (carbonic anhydrase 4)
- ZWINT (ZW10 interacting kinetochore protein)
- C5 (complement C5)
- CA14 (carbonic anhydrase 14)
- REX1BD (required for excision 1-B domain containing)
- ANXA2P1 (annexin A2 pseudogene 1)
- ENTREP3 (endosomal transmembrane epsin interactor 3)
- POLD4 (DNA polymerase delta 4, accessory subunit)
- FOXRED2 (FAD dependent oxidoreductase domain containing 2)
- ADAM10 (ADAM metallopeptidase domain 10)
- HSD17B11 (hydroxysteroid 17-beta dehydrogenase 11)
- NR3C1 (nuclear receptor subfamily 3 group C member 1)
- ZNF821 (zinc finger protein 821)
- ADH5 (alcohol dehydrogenase 5 (class III), chi polypeptide)
- FBXL6 (F-box and leucine rich repeat protein 6)
- FAIM (Fas apoptotic inhibitory molecule)
- PRAF2 (PRA1 domain family member 2)
- HDAC6 (histone deacetylase 6)
- C2CD5 (C2 calcium dependent domain containing 5)
- EPOR (erythropoietin receptor)
- BOP1 (BOP1 ribosomal biogenesis factor)
- AKR1C2 (aldo-keto reductase family 1 member C2)
- ARID5A (AT-rich interaction domain 5A)
- GYS1 (glycogen synthase 1)
- DRD2 (dopamine receptor D2)
- MARS1 (methionyl-tRNA synthetase 1)
- MAIP1 (matrix AAA peptidase interacting protein 1)
- TCERG1 (transcription elongation regulator 1)
- FBXO9 (F-box protein 9)
- CAV2 (caveolin 2)
- UTP14A (UTP14A small subunit processome component)
- CARMIL1 (capping protein regulator and myosin 1 linker 1)
- RAC2 (Rac family small GTPase 2)
- ALPP (alkaline phosphatase, placental)
- AMDHD2 (amidohydrolase domain containing 2)
- ADD3 (adducin 3)
- NOTCH1 (notch receptor 1)
- TCF3 (transcription factor 3)
- GLRA3 (glycine receptor alpha 3)
- CACNG4 (calcium voltage-gated channel auxiliary subunit gamma 4)
- CPD (carboxypeptidase D)
- FBXL12 (F-box and leucine rich repeat protein 12)
- MLEC (malectin)
- CYP2J2 (cytochrome P450 family 2 subfamily J member 2)
- BCKDK (branched chain keto acid dehydrogenase kinase)
- ASMTL (acetylserotonin O-methyltransferase like)
- TANC2 (tetratricopeptide repeat, ankyrin repeat and coiled-coil containing 2)
- PAX4 (paired box 4)
- GAR1 (GAR1 ribonucleoprotein)
- APEH (acylaminoacyl-peptide hydrolase)
- ITPR1 (inositol 1,4,5-trisphosphate receptor type 1)
- TLCD3A (TLC domain containing 3A)
- ANXA2P2 (annexin A2 pseudogene 2)
- ADRA2A (adrenoceptor alpha 2A)
- CREB1 (cAMP responsive element binding protein 1)
- ARID4B (AT-rich interaction domain 4B)
- STX1A (syntaxin 1A)
- SORBS3 (sorbin and SH3 domain containing 3)
- CEP76 (centrosomal protein 76)
- SNCA (synuclein alpha)
- GAPDH (glyceraldehyde-3-phosphate dehydrogenase)
- DYNLT3 (dynein light chain Tctex-type 3)
- HEMK1 (HemK methyltransferase 1, mitochondrial release factors N(5)-glutamine)
- FDFT1 (farnesyl-diphosphate farnesyltransferase 1)
- ITGA8 (integrin subunit alpha 8)
- DNMT3L (DNA methyltransferase 3 like)
- CYBB (cytochrome b-245 beta chain)
- CACNG5 (calcium voltage-gated channel auxiliary subunit gamma 5)
- HNRNPH2 (heterogeneous nuclear ribonucleoprotein H2)
- ATRAID (all-trans retinoic acid induced differentiation factor)
- FCAR (Fc alpha receptor)
- ADAMTS7 (ADAM metallopeptidase with thrombospondin type 1 motif 7)
- BHLHE40 (basic helix-loop-helix family member e40)
- GRIK1 (glutamate ionotropic receptor kainate type subunit 1)
- AMIGO2 (adhesion molecule with Ig like domain 2)
- ABCA5 (ATP binding cassette subfamily A member 5)
- BCL10 (BCL10 immune signaling adaptor)
- AMACR (alpha-methylacyl-CoA racemase)
- GATD3 (glutamine amidotransferase class 1 domain containing 3)
- CACYBP (calcyclin binding protein)
- SLC25A13 (solute carrier family 25 member 13)
- GRID2 (glutamate ionotropic receptor delta type subunit 2)
- CDHR1 (cadherin related family member 1)
- CPED1 (cadherin like and PC-esterase domain containing 1)
- WASHC3 (WASH complex subunit 3)
- IGF1R (insulin like growth factor 1 receptor)
- CSK (C-terminal Src kinase)
- XK (X-linked Kx blood group antigen, Kell and VPS13A binding protein)
- UBQLN2 (ubiquilin 2)
- PTK2B (protein tyrosine kinase 2 beta)
- CCR9 (C-C motif chemokine receptor 9)
- ADCY2 (adenylate cyclase 2)
- CAP2 (cyclase associated actin cytoskeleton regulatory protein 2)
- ALMS1 (ALMS1 centrosome and basal body associated protein)
- CCL25 (C-C motif chemokine ligand 25)
- SLC27A3 (solute carrier family 27 member 3)
- BRD3OS (BRD3 opposite strand)
- TRIM13 (tripartite motif containing 13)
- CRHR1 (corticotropin releasing hormone receptor 1)
- SMNDC1 (survival motor neuron domain containing 1)
- BTF3P11 (basic transcription factor 3 pseudogene 11)
- ADRA2B (adrenoceptor alpha 2B)
- CALU (calumenin)
- GPR22 (G protein-coupled receptor 22)
- TALDO1 (transaldolase 1)

Down-regulated or lower (24):
ATXN7L1, PPP1R17, ACOX1, CD2BP2, ENPP1, CLEC1B, DRD1, CDC27, EED, MELK, HOXA11, FN1, CMA1, WDR83OS, FKBP4, COL18A1, MCOLN1, PPBP, AHNAK, GFUS, ABHD2, DDB2, CD40, ALDOA

Gene list: CPC018 MCF7 6H-imd 0354-10.0
